Organism: Homo sapiens
Source: Enrichr library HDSigDB Human 2021
Set type: gene signatures collected for Huntington's disease research
Resource: https://www.hdinhd.org/

Genes (759):
H4C8, LILRB1, FAM149A, BRCA2, IL7R, ITCH, RUNX3, AMD1, NFATC4, GPR37, FAM47E, ATP8A1, DCTN5, PAQR3, PHLDA1, GBX2, CX3CL1, ELAVL1, PTH1R, ZNF600, ARHGEF17, LRP8, CRH, CAPN5, ABCC10,
PTPN22, POFUT1, SKIL, RFC2, PAK5, CAMK2G, MKNK2, CRP, DCAF4L1, WNT8B, POLR2J2, HBEGF, MT1X, PARD3, CHRNA2, MAPK9, H4C9, FCGR3B, TTF1, H4C6, EPM2AIP1, PRB4, TPM2, CHD1L, TAC1,
RGR, GML, H4C11, H4C3, H4C2, PRKCA, KIAA0040, DCAF4, GPKOW, MAGEA10, ASB4, RUNX2, TAF13, ADIPOQ, FDPS, VBP1, PRH2, HYAL2, IGKC, S100A7P3, NTNG1, RUNX1T1, NPR3, SP4, IFI35,
SERPINA2, SF3B2, TAT, NR3C1, CDKN2D, MUC1, IL24, CRKL, ID1, PPBP, HSPA4L, MED21, MAGEA11, ZNF623, TNFRSF8, TRAF2, DPYS, PDHA2, BTRC, ABL2, MAGEA4, IGHV3-30-5, GATA2, PRPS1, ANKRD26,
CYP2C18, PSMC3, PHLPP1, PPFIBP1, IL2, HDGFL3, ST6GAL1, RAB22A, CDC45, PRB1, MED6, FN1, ADGRB3, PRPF6, IGHV3-13, BRDT, SAMD14, STK17B, RPIA, AKR1C1, RAB3GAP1, DFFA, IGHV3-23, ALDH1A2, CD2AP,
VAMP5, IGHV3-20, ENDOD1, CDK11A, SEPTIN6, KHK, GYG1, ABRAXAS2, CYP1B1, MLANA, DBF4, HES2, LILRB2, GBX1, HGD, PNPLA6, XYLB, ISG15, FAM110B, GBP1, RTN1, F9, IGHG3, GPR183, GTF2A1,
DIPK1A, C1QB, TSHR, KL, FASLG, GBP3, PTPRM, FGFR1, DRG1, SNURF, KHSRP, FGL2, HAO1, SPC25, KRR1, PMS2, ANKRD1, MSTN, WSCD2, EPO, APOH, LDHA, IGHV6-1, COMP, DMD,
ENTPD5, SMC1A, LILRA4, GAS2, DDX21, TUBA3D, ADAM3A, FAT1, WIPF1, CEP131, ZNF493, LILRA6, IGHV3-9, SSBP1, SYNE2, SLC10A2, AKR1C3, GUCY1A1, PROP1, CAMK1, COX6B1, FCGR1A, TSPYL2, ART3, MMP20,
ETV1, IGHV3-53, BID, WDR73, ZNF518A, UCK2, ANO3, OLR1, MOGS, APOF, PSMD13, COL11A2, CYLD, LTB, S100A8, GATA1, ANP32E, CCN1, COX7A1, MAP1A, ZNF423, FGFR3, DCT, LSM12, SLCO2B1,
NME1, ELP4, H4C1, CFAP20, H1-5, TUBA3C, TMEM147, HTR2A, ERBB3, MAP3K8, NFKB2, RALGAPB, MYOM1, TGM2, TPGS2, PYY, INSIG1, ATG4B, PITX2, CD180, NCF1C, SLC39A8, DUSP7, PI15, NECAB2,
APOA1, LPIN1, RANBP9, TRPV6, IGHD, TMED3, CLOCK, ST3GAL6, MYF5, TRPA1, MAGEA9, PRB3, TCF3, IFNA10, SNRPN, CCL4, PFKM, DZIP3, OLFM4, CARD10, CYP51A1, RHO, SPAG6, THBS2, CA2,
MEGF8, ZBTB35, STAT5B, RNASE1, SLC37A4, KAT8, FAM47E-STBD1, CRLF1, GBP2, CLCC1, GCH1, ABCC9, TIMP1, IGHV3-21, HMGCR, DMC1, COL4A6, PDE6C, IGHV3-30, PRB2, PCLAF, PRRC1, ESRRA, IRS2, HS2ST1,
SNX29, IL13RA2, CXCL6, NRDC, FLT1, TNFSF11, TOP2A, SCARB1, HOXD1, MTTP, CETN3, CLDN9, SPTBN1, IFIH1, NDUFS7, TFE3, ATXN7L3B, NEAT1, CUX2, MRPS12, SLC16A7, PDIA4, RSRP1, F3, ADAM12,
LRRD1, RECK, AKR1C4, AKR7A2, NTRK3, RAPGEF4, MRC1, NR4A2, FCGR3A, CYP2J2, KCND2, IGHM, GSTT2B, IGHV3-43, S100A7A, PYY3, IRF4, ELAVL2, PIK3R4, MEIS1, SKAP2, SORT1, HNF4A, ZNF35, NR1D2,
SLC25A10, DNAJC4, INSR, PDGFRA, IGHV3-66, MT2A, CFH, MX2, TGFBI, SCAPER, PARD6B, CLDN8, STRN3, RND1, KCNIP4, PTPN2, CORO2A, PAX4, PAMR1, THOC1, POLR1C, SEL1L2, LMNB1, ASCC3, FUT2BP,
RRP12, S100A7, IGHV3-64D, CHRNA4, H4C4, WEE1, B4GALT6, CCR4, FAM149B1, ARG2, PLEKHB2, MYL4, SLC16A3, CFHR1, CFI, NCF1, SNRPC, APEX1, TUBB4A, RAD23B, RASGRP3, POU3F1, FOXA1, SMARCB1, DPP4,
COL6A2, IFNA17, LDB2, TACSTD2, SBNO2, DLG1, ALOX5, STUM, F5, NRGN, SUPT6H, SFTPB, CGREF1, MTUS2, MMP13, ARF6, LYN, MMP12, MUC2, FADS1, H2AC8, LRRTM2, GSPT1, DDR2, HTR7,
IFNA1, CFHR2, STBD1, GPSM2, CRHBP, OLFML2B, LAS1L, DUSP6, NR0B2, GUCA1B, RLN1, TFEB, CCL2, RELA, FRAT2, IFNAR2, GINS1, BCR, AKR7A3, IFNA8, NDN, UCKL1, PKN2, GABPB1, SP100,
R3HCC1L, VEGFA, VGLL1, TUBA4A, OLIG2, RFXAP, CCL4L2, H2AC4, CYP11B1, BOLA2B, HRAS, TTBK2, NFYC, CCL4L1, LCN2, IGHV3OR16-8, TRIM9, GSTT2, LEPROT, SMAD7, MAGEA6, EPB42, AKR7L, PTGER3, PIAS2,
CYP11B2, MAOA, CORO1A, ERP44, NAIP, MYH11, NOS1, VAPB, MAD2L1, LIMK2, IGHV3-74, RAB40C, IGFBP5, IGHV3-30-3, ITGA9, IFNA14, SCAF8, LEPR, VDR, IGHA1, IDH3B, CPSF6, LDLR, MYH10, CALCA,
SEMG2, APOBEC2, CHM, IGHG1, PIK3C2G, BCL2L2, ADORA3, SCG2, B3GALT4, PTAFR, FARS2, DYNC1LI2, COL13A1, YJU2, ETV5, OCM2, LMO1, INTS9, PDE6A, CEP104, CCL7, PRRC2C, PPP2R3A, TSHB, ATRNL1,
ABCC3, AFM, MAPK10, VIL1, HGF, PKMYT1, SNX29P2, H4C15, RAD23A, HYAL1, ZMYM4, SRPX2, PEX1, PLCB1, RAMP2, PEG3, IFNA16, H2AC12, H4C16, NFRKB, TMPO, MDFI, GZMA, H4C5, IFNAR1,
MAPK14, NPY5R, IL1R2, IGHA2, H4C13, GPR135, FOXI1, SEMG1, S100A9, CDK11B, TBR1, F10, SOX30, MAPK8, GUCA2A, IRAG2, HS6ST1, HLCS, RLN2, ANXA3, AKAP4, FOS, JUNB, MSH6, CLIC5,
IK, AGGF1, HAP1, IDS, CYP2C9, RET, GLMN, CDKN3, SLC9A3, ZNF76, FUT2, IFNA4, GATM, TAF2, CRISP1, MAGEA3, HMX1, ZNF365, CKMT2, FSCN2, UMPS, CENPS, MAGEA8, MAP3K13, ZNF324B,
IFNA5, SNRPD1, PCDH9, MIR15A, PIN4, CLDN3, LILRA3, DCAF4L2, DST, PRSS16, PCDH7, TAF12, PVALB, MAGEA9B, RXRG, H4C14, KLK1, BOLA2, HNRNPAB, OCRL, CXCL5, BCAP29, GP5, OCM, AURKB,
SLC15A1, HK3, MAP2K4, IGHG4, SNN, SNRK, POLR2J, EYA2, SFRP1, GABRA5, HUWE1, THRB, TSPAN2, NEDD4, DNAAF9, IFNA13, ADAM22, SLC11A1, POLR2J3, PLA2G4A, MIR124-1, MX1, AKR1C2, MMP7, KCNMB1,
DLST, FAH, SCG5, NUP210, IFNA6, RAB28, MATN3, GAK, UROS, SMARCC1, PTPN7, NAALADL1, FCGR1BP, SLC23A2, DHCR24, OCA2, MUC5AC, ADAM21, CENPS-CORT, UTF1, IRS1, SF3B3, PPP2R1B, BUD23, IGHV3-33,
NCF1B, POP5, NADK, PRH1, BOP1, RPE65, SERPINA1, TUSC3, RASSF8, LILRA1, BICC1, ZKSCAN5, TNFRSF4, AOC2, IFNA7, PTOV1, GCG, GHRHR, SLC31A2, LILRB5, KCNJ15, CD163, IGHV3OR16-10, MIR124-1HG, PLAUR,
CDR1, ABCC2, CD79A, JAM3, IGHG2, NELL1, CDC5L, TNFRSF9, LILRA2, CD300A, MRPL12, PAIP1, ACRV1, MRPL19, CDH17, ELOA, HAPLN1, IGHV3-64, CCL8, RBPMS, SC5D, FMO5, FUBP1, TERF2, ZNF324,
TFPI2, RAB11FIP2, EYA3, DIO1, BUB1, FAP, CDH12, BRD4, IL10RA, FYN, IFNA21, CDH8, CNP, PPP2R5B, KNG1, RB1, MSMO1, SMAP1, F2RL1, RHOH, CYP2C19, ALOX5AP, NCF4, PPID, PLOD2,
ANK3, IFNA2, CDK10, ADCY2, EFNB2, FLAD1, H4C12, CXCL13, PIP4K2A

Set: Macrophage Genes Up-Regulated After Activation PMID15579277
Study: PMID:15579277
